Organism: Homo sapiens
Source: Enrichr library LINCS L1000 Chem Pert
Set type: genes differentially expressed after treatment with a drug or compound
Resource: https://clue.io/

Up-regulated or higher (66):
PODNL1, QKI, ALDOC, PRY, HAVCR1, CCDC92, CD3G, CLCN7, KHDRBS3, PIGH, MAU2, CD4, NMT1, DEFB4A, ABCC6, APOOL, FOXN3, DNAI2, PYGL, KCND3, HBB, ATN1, IPO9, KRT84, DPT,
CCL5, WASHC3, ALPK1, CISD1, FOXN1, EHMT1, TAOK2, GPD2, REEP4, IRF5, NRIP3, FRMD4A, RETREG2, TM9SF3, KAT7, PGGT1B, ACOX1, AAK1, ALDH1L1, ABCA5, GFUS, OR7A5, HEPH, DOCK6, DTNA,
ITCH, ABI2, JMJD7, DCAF8, CACNB2, ADD3, TMCO1, DPF2, MNAT1, CLOCK, XK, GALNT1, CDK13, NOP16, OLFML2B, CD36

Down-regulated or lower (34):
ZNF821, DTNB, ZNF783, KCNJ1, ZNHIT3, ZSCAN12, COX7C, RELB, ZNHIT2, MOK, CHRD, ZNF83, ZSCAN16, ZZEF1, PTPRF, CYSLTR2, ATG13, ZYX, DUT, GRIN1, ZNHIT6, DECR2, ITPR2, CDH4, ZNF79,
CEBPE, CD320, TLR4, CPA2, ZNF787, FAM120A, ATP2C1, ATP5PF, ABCE1

Gene set: CPC019 HA1E 6H-BRD-K19593010-10.0
